Organism: Mus musculus (genes given as human orthologs)
Source: Harmonizome dataset RummaGEO Gene Perturbation Signatures
Set type: gene perturbation
Association: gene-gene perturbation associations by differential expression of genes across RNA-seq samples from NCBI GEO
Measurement: gene expression by RNA-seq

Increased expression (919):
RFLNB, CASK, MAFB, PIK3CA, PDXDC1, SOX8, MIER1, POSTN, ITGB3, CPA1, COPB2, CPED1, FNIP1, NUFIP2, ARHGAP42, HIVEP2, EIF2AK3, NOTCH2, VCL, C1QTNF1, KLHL25, PCMTD1, LRP4, SCARA5, LYST,
PAG1, TENM3, NCOR1, C19orf38, SEPTIN8, CABIN1, BMPR1A, LUM, SEPTIN2, YME1L1, RSF1, TTC3, ADAMTS1, DCP2, SLC30A7, CHD2, ICE1, GLI3, IFT56, SCAI, CCDC120, NEK9, ACAN, TBL2, EVI5L,
STAT2, MYH9, RREB1, HAPLN1, PLSCR4, AGL, KAT6B, SNX18, FAM168A, CTXN3, SCN2A, HIF1A, SYT11, C8G, CCDC39, CDAN1, ZNF558, ZNF354C, APPL1, SH3BGRL, PARP14, RLIM, DOP1B, COG6, HEATR5A,
DAAM2, PLEKHG2, PRKD3, CREB3L2, AMMECR1L, TOR1AIP1, INTS14, TUBA1A, COL6A3, GSK3B, COPA, NPEPPS, ERG, EMILIN3, TRAM1, MSANTD4, ZFP62, RAB23, GGNBP2, PLEKHG3, ZFYVE16, EDEM1, WDR19, STARD13, ZNF654,
COL27A1, SORBS2, MATCAP1, NUAK1, RAB3GAP1, NOL3, PURG, SLC13A1, NFIX, PHF20, STIM1, VEZF1, COL5A2, PHACTR1, PTBP3, TMC3, MPDZ, RB1CC1, EPC2, OR4P4, MAPK9, SEMA3A, CCDC82, TMEM168, USP32,
MYO9A, PTCH1, SMOC2, TAOK2, STK38, PKN2, XBP1, CLEC3B, ZNF827, NR2E1, CHRDL2, ADAMTS12, GPC2, MLLT10, INPP4A, GRB10, SNTB1, COPG2, SOX4, KDM1B, EPB41L3, NKX3-2, PIEZO2, TMEM263, ETV3,
ATL3, TPM4, BTBD3, HMGCS1, PALMD, SPTBN1, MTCL2, C1orf21, THBS1, KDM5A, SLX4, FAM161B, G6PC2, APPBP2, SVBP, UBTD2, CARMIL1, EYA4, ZNF292, KCNA6, CDK5RAP2, CAPN2, KCNRG, ZNF597, TMIE,
MGA, PPP1R3B, ARCN1, GFRA2, ADAMTS17, PPP6R1, MDFI, ARHGEF10, KCNH2, SLC8A3, DMXL1, RFX8, MYL9, DCN, PLAGL1, ZKSCAN2, ADCY9, KIF3C, PLCD1, SPTY2D1, CCDC93, COL11A1, ZMIZ1, PRR14L, CCDC112,
MIA3, KIAA2012, PGAP1, BPNT2, EHMT1, ATRNL1, MAMDC2, RAB5A, ZFP90, CD47, CWF19L2, FEM1B, CCDC42, OSBPL11, DGKH, DIXDC1, PARP8, BICRAL, KLHL28, MAP4, FGFR2, CUL7, AGO2, ZMYM2, UPF2,
PHYH, PLD2, COPB1, CLEC11A, GASK1A, IGF1, SETBP1, LCORL, TRIM24, ARMCX1, FNIP2, CEP41, DAB2, SHISAL1, SCN1A, UBXN7, TRPM4, NOL4L, NPHP3, GPR17, MEST, CCDC157, TLR6, STX2, LRCH3,
TRIO, P4HA2, EYA1, NEDD4, MED13L, FAM193A, PPP1R1B, HK1, SP4, KDM5C, KITLG, PNOC, SUN2, S100PBP, ZNF436, TMTC2, LZTS3, ABCC6, LRRC4B, CXCL16, GOLGA3, AMOT, TMEM165, CYP39A1, JDP2,
RGCC, PAPSS2, GOSR1, ABCD3, TET3, PPP1R3C, CKAP4, BCAR3, CDKL5, KLHL9, FSTL1, UBA6, BNC2, CDH3, PER2, MARCHF7, KLHL18, CNN3, ZFX, ARHGEF19, ITGA11, ZFP57, PIK3R1, FBXO38, ATL1,
CUL3, KANSL1L, AAK1, PLB1, UBE3A, ELF4, KIAA0408, KHNYN, TMEM167B, LIMS1, LGALS9, SCFD1, P3H1, GMEB1, FLNA, TBC1D23, ZMYM4, MISP, XYLT1, SLTM, MAF, SP1, MYLK, LONRF1, KCTD20,
AKAP13, CDK13, CAND1, ABHD18, RIGI, REST, RAPGEF2, SUCO, SLC38A9, RNASE12, VIRMA, FEM1C, ITCH, RAB30, STARD9, TMEM67, SEC63, ARHGAP31, TSC1, SH3BP4, RBM20, MTHFR, COL3A1, RNASEL, C1QTNF3,
PALM2AKAP2, PIWIL1, WASHC2C, BNIP3L, SCN3A, SIX4, ZNF189, GLI2, LPP, ARHGEF11, PCYT1A, RTL1, VLDLR, ACTG1, TTC19, CYP4V2, EPB41L2, IFNAR1, VASH2, NPAT, DOCK4, ZYG11B, FBXO30, SUPT20H, ZSWIM9,
ABTB2, PARP12, ITIH6, NFIB, HNRNPUL2, AMOTL1, FAT4, TLN1, BACE1, NEO1, SETD1B, ZNF318, SPART, GPR153, RPS6KA2, ELOVL5, PRKACB, GPR176, ST3GAL5, TMEM169, PRKAB2, HSPA2, ARFGAP3, MMP16, LMO7,
B3GNT9, PKDCC, VPS13D, PMVK, SYT1, AGBL1, SUSD5, ZNF638, EXOC3L4, CLINT1, LYSMD3, PRRG1, LDLRAD4, SLC16A4, CALD1, NARF, STON1, KDM2A, ZNF221, USP49, TTYH3, STOML3, MYADM, TEAD1, CHM,
CTDSPL, AGRN, CACHD1, DRP2, ATP7B, KMT2C, IRS1, LATS1, NRK, SHISA3, PBXIP1, MTMR4, PPP1R9A, CTTNBP2NL, SLC7A2, ANGPTL1, TTPA, SH3BP5L, C2orf68, SOX5, TRPV3, SOS1, SOBP, NFRKB, KANSL3,
TCTN3, NBEAL1, SPON2, ZNFX1, KLHL24, RSBN1, HIVEP1, TNNT3, KMT2E, DCAF10, FBN2, TRIP4, WDR7, BTBD9, SPNS1, GPATCH8, NRIP1, RTL3, PPWD1, RWDD2A, FBN1, SNX33, CCDC62, PPP1R12A, KLHDC10,
RBPMS2, MS4A12, CCDC167, ZFYVE26, KDM5B, ANKIB1, DENND4A, AKAP11, MON2, ANKRD12, PALS1, GNA13, RNF38, IFT172, JMJD1C, KDM6A, OR51F1, ARID1B, ZNF507, CDK14, APBB2, ARID4B, SNAP23, SLC4A9, KIFAP3,
ZZZ3, RAP1A, ADGRF1, ARHGAP5, PCDH19, CLSTN1, TLCD3A, SLC36A4, KLF13, ZFP2, PLEKHA5, PHC3, CIDEA, MYO7A, HDLBP, ANXA6, CALU, ETS2, RELL1, COBL, AMIGO2, PLCG1, SYNM, TMEM44, MRTFB,
TRIM2, SEC23A, BRAF, ZBTB8B, ADH1C, ABCA9, MINDY2, CEMIP2, ADAP2, REEP3, SPAG9, ENAH, MYH10, MACO1, TGFBI, MYO6, PDS5B, RBM33, ARHGEF6, CERS6, SMC6, COL11A2, COL5A1, NREP, CGGBP1,
NSUN6, DDI2, ASXL1, CDK19, NCKAP1, PCF11, SHANK1, SMC5, FKBP14, ZBTB7C, DSTYK, EGLN1, RMND5A, SERTAD4, NR2C2, MEGF9, SLC25A51, AGO4, GLS, UBR5, KIAA0232, C1GALT1, FAM13C, TNR, RUFY2,
ATF2, SEPTIN5, SEC16B, PTPRF, NPC1, KLF7, MYLK3, ZNF260, TASOR2, SEC16A, RNF214, ELF2, TXNDC16, PRRC1, FAM168B, CCDC186, COLGALT2, TMEM45A, IL17RD, PLSCR2, TOPORS, PDE3A, PRSS23, NCOA6, BMP2K,
EP300, GPR15LG, DENND5B, CDC42BPA, MFAP3, APH1B, BRIP1, OBSL1, FGFR3, ARID1A, KIF3A, ZNF451, ZC3HAV1L, DSEL, PIK3CD, DNAJC13, ESYT1, GXYLT2, KATNAL1, MAGI3, TRIP12, EPM2AIP1, HAPSTR1, PHF3, STT3A,
SCRG1, NACAD, COL1A2, SYNE1, ZBTB37, LAMC1, LRIG2, ZNF25, BICC1, TP53BP2, TNS2, FOXN3, TSHZ3, CEP170, BIRC2, LFNG, GAB1, BMP6, BBOX1, SWT1, KCNS1, YPEL1, ARHGAP28, ATXN1, HAUS8,
CCDC28B, ZNF609, TBC1D24, TJP1, BACH2, STK11IP, GRAMD2B, IRF9, NAALADL2, INTS6L, SLC44A1, CLEC14A, PAQR8, LAX1, FNDC3B, ATP6AP2, ARHGAP32, MOXD1, JAK2, SMARCC2, GPR155, NCKAP5, CRAMP1, PLEKHA1, ITGA9,
HELB, PENK, SNORC, TNRC18, EPB41, ASPN, CAPN6, RNF150, PAFAH1B1, DDO, UCMA, CCDC159, ERC1, DNMT3A, PLEKHA4, USP54, HECTD4, MMP14, HSD17B7, ZBTB5, MSRB3, ACVR2A, COL16A1, ADGRL2, SKIDA1,
SC5D, SLC12A2, GTPBP2, SETD2, NCAM1, ZNF532, AFF4, BTBD7, NR4A3, ZFTA, PPP1CB, UVSSA, KCNS2, TPM1, PXDN, SERTAD2, PLEKHG1, CNMD, CCHCR1, AFF3, CEP95, DQX1, EMILIN1, MSMP, CABLES1,
ZNF512, LPAR4, PRDM2, CTNNB1, ANKHD1, SREBF2, ZFP14, FSD1L, CHD6, FBXO10, ZFR, SLC35D2, GPR88, APOLD1, OPHN1, MORC2, MPP2, SPECC1L, SENP7, ACBD3, HECA, TUBB2A, ACBD5, ZC3H12B, RAB22A,
COL9A1, AMER1, RRBP1, MATN3, SLC27A6, SLC14A2, NCOA2, ADAMTS7, POGK, RUNX1, KBTBD7, TP53INP2, PCDHA2, RP2, IKBIP, DDX17, PYGO1, SPIN4, QKI, DCHS2, MYOCD, LRP6, EPYC, MIA, NDST1,
ZNF652, FKBP1B, ADGRL3, OXR1, IGFBP3, COL9A3, ANKRD42, RASGRF2, PRDM6, ANKRD17, RBM12B, ARID4A, COXFA4L3, ZNF644, PUM2, GATAD2B, PKD1, CTDSPL2, UBN1, TGFB2, GABBR1, PPP4R2, ZBTB20, ARHGAP33, KIF5C,
EHBP1, RCN1, GPCPD1, ITPR1, DAAM1, CCNB3, HMBOX1, AGBL5, MIER3, ZNF407, MATN4, TMEM170A, PLK2, P4HB, TBC1D8B, EEA1, SMAD5, ABCA5, GRIN2D, FAM171B, SETD5, RHPN2, APP, C3orf70, TUT7,
FIGN, HDAC4, PIK3C2A, MACROD2, SLAIN2, ERBIN, IGSF10, ZNF516, ADAMTSL1, EFR3A, ANKRD23, JRKL, SLC29A3, RABGAP1, CNOT6L, LRP12, PRCP, THBS3, ING4, OXCT1, DNM3, RINT1, SH3BP2, OSBP, ZNF618,
RUFY4, KCNG3, ZNF664, ATF7IP, HYCC2, ZNF280B, ATG12, P2RX2, KLHL40, ZNF521, TDRD3, UBE4B, DGCR8, KIF21B, KIDINS220, PARP10, DNAL1, GULP1, POPDC2, MECP2, PMEPA1, RCOR3, EDAR, TMEM213, SEC24D,
DEPDC5, POU6F1, DUSP10, BMPR2, SEMA4C, PTDSS1, IGF1R, FADS1, KIRREL1, NHSL2, TTC28, REV3L, TRAM2, RIMKLB, ANPEP, HELZ2, HOXA10, SNAPC1, STRBP, MOSPD2, SPATS2L, FLVCR2, RPRD2, BMF, CDON,
IDS, TCF20, MAPKBP1, DACT1, SHPRH, COL9A2, RBMS3, EPHB3, FUT2, YTHDC1, GJD3, ATF7, ULK2, ARHGAP29, ZNF281, GARRE1, DRD4, SVEP1, PLAG1

Decreased expression (1094):
AAAS, AAR2, ABCB8, ABCF2, ABHD4, ABHD5, ACAA2, ACAD9, ACADS, ACAP2, ACP1, ACSF3, ADH5, ADO, ADPGK, ADPRS, ADSL, AGK, AGPAT2, AHSA1, AIMP1, AIMP2, AK6, AKIRIN1, AKR1B1,
ALDH4A1, ALG3, AMPD2, ANKRD13B, ANKRD29, ANKRD40, ANKRD6, ANXA2, ANXA5, AOX1, AP1S1, AP2A1, AP3S2, AP5Z1, APEH, APOO, APRT, AQP3, ARF6, ARHGAP26, ARHGDIB, ARL6, ARPC1B, ARPC2, ARPC5L,
ASIC2, ASPSCR1, ATAD1, ATCAY, ATF4, ATF5, ATF6B, ATOX1, ATP1B3, ATP5F1A, ATP5F1B, ATP5F1C, ATP5MC1, ATP5MC3, ATP5MG, ATP5PB, ATP5PF, ATP6V1C1, ATPAF2, ATXN2L, AURKAIP1, B9D1, BAG3, BAIAP2, BANF1,
BBC3, BBLN, BBS2, BCS1L, BECN1, BLOC1S2, BLOC1S3, BLOC1S6, BOLA2B, BOLA3, BRIX1, BSCL2, BTF3, BTG2, BUB3, BUD23, BUD31, BYSL, C15orf40, C15orf61, C18orf32, C1orf116, C1orf52, C1QBP, C2orf76,
C6orf118, C7orf25, C8orf82, C9orf40, C9orf85, CA12, CACYBP, CALN1, CAPRIN1, CARHSP1, CBR3, CC2D2B, CCDC124, CCDC137, CCDC184, CCK, CCNE1, CCS, CCT2, CCT4, CCT5, CCT6A, CCT7, CCT8, CD151,
CD28, CD320, CDC34, CDC37, CDK18, CDK9, CDT1, CELF4, CENPS, CENPV, CENPX, CEP164, CEP85, CERS2, CFAP119, CFAP144, CFAP298, CHCHD2, CHCHD3, CHCHD4, CHLSN, CHMP2B, CHP1, CHPF, CHRAC1,
CHST1, CHST13, CIAO2A, CINP, CISD1, CISD3, CKS1B, CLIC1, CLNS1A, CLPP, CLUH, CNBP, CNDP2, CNIH4, CNOT10, CNTN2, COA6, COASY, COL18A1, COMMD3, COMMD4, COMMD7, COPS7A, COPS7B, COPS8,
COQ2, COQ3, COQ4, COQ7, COQ9, COX15, COX18, COX20, COX4I1, COX5A, COX5B, COX7A2, COX7B, COX8A, CPSF4, CPT1C, CPT2, CPZ, CRCP, CRELD2, CRIP2, CRISPLD1, CS, CTC1, CTDP1,
CTH, CWC15, CYB5A, CYB5R1, CYC1, CYCS, CYP2U1, CYTH2, DAGLB, DALRD3, DAP, DAZAP1, DCAF4, DCTD, DCTN3, DCTPP1, DCXR, DDX18, DDX24, DDX27, DDX31, DDX39B, DDX41, DDX54, DDX56,
DEGS1, DEGS2, DENND2C, DENR, DES, DESI1, DET1, DGKZ, DHX16, DHX30, DHX32, DHX35, DHX37, DIMT1, DLAT, DLD, DLG5, DLST, DNAAF10, DNAJA3, DNAJB12, DNAJC11, DNAJC12, DNAJC19, DNPH1,
DOHH, DPH2, DPH5, DPH6, DPY30, DRG1, DTD1, DTX1, DTYMK, DUS1L, DUSP13A, DUSP15, DUSP4, DUSP5, DYNLL1, ECD, ECI1, ECM1, EDNRA, EED, EEF1A1, EEF1B2, EEF1D, EEF1G, EEF2,
EFHD2, EFNA3, EFNA4, EI24, EIF2B1, EIF2B2, EIF2B3, EIF2B5, EIF2S2, EIF3B, EIF3D, EIF3G, EIF3I, EIF3L, EIF4A1, EIF4A3, EIF4E, EIF4EBP1, EIF5A, EIF6, EIPR1, ELAC2, ELOC, ELP2, EMC2,
EMC4, EMC6, EML3, EMP3, ENOPH1, EPB41L1, EPHX2, EPOP, ERCC3, ESD, ESPN, ESRRA, ETFB, ETFRF1, ETV1, EXOSC1, EXOSC5, EXOSC7, EXOSC9, FABP4, FADD, FAH, FAM110A, FAM124A, FAM185A,
FARSB, FASTKD3, FASTKD4, FBL, FBXL6, FBXO22, FDX2, FDXR, FEM1A, FH, FIS1, FITM2, FJX1, FKBP3, FKBP4, FLYWCH1, FNDC10, FOSL1, FOXRED1, FRA10AC1, FTH1, FTL, FXN, G6PC3, GADD45GIP1,
GASK1B, GATA1, GATC, GCLM, GDA, GFER, GFI1B, GFM1, GGTA1, GHITM, GJA3, GLOD4, GLRX3, GLRX5, GLUD1, GNA11, GNAT2, GNE, GNPDA1, GOLT1A, GON7, GOT2, GPN3, GPR20, GPRC5A,
GPRC5B, GPS1, GRHL3, GRK2, GSN, GSTO1, GTF2B, GTF2H5, GTF3A, GTPBP3, GUK1, H2AC25, H2AJ, H2AX, HAGH, HARS1, HAX1, HDAC10, HDAC3, HDAC6, HDDC2, HDGF, HEXIM1, HGH1, HIBADH,
HMBS, HMGA1, HMGXB3, HMOX1, HNRNPC, HNRNPF, HOMER3, HOXA11, HPDL, HPS1, HRAS, HRCT1, HSPBAP1, HSPE1, HTR7, HTRA2, HYAL2, IARS2, IBA57, IDH3A, IDH3G, IER2, IFRD2, IL15RA, ILF2,
IMP3, IMP4, IMPDH2, INA, INF2, INIP, INO80E, INTS15, INTS5, INTS9, IPO4, IPO5, IRAK1, ISL1, ISY1, ITGAD, ITIH2, JADE3, JAGN1, JOSD2, JPT1, JUNB, KAT14, KAT2A, KAZALD1,
KCNAB1, KCNJ4, KCNK5, KCNN4, KCNQ5, KICS2, KLF16, KLK10, KRT15, KRT36, KTI12, KXD1, LACTB2, LAS1L, LAYN, LDAH, LDHA, LGALS3, LHFPL1, LLPH, LMNA, LPAR3, LPCAT4, LRRC28, LRRC47,
LRRC57, LRRC59, LRRC73, LRRC8D, LRWD1, LSG1, LSM1, LSM12, LSM2, LSM3, LSM8, LTB4R2, LTBR, LTC4S, LYAR, LYPD5, LYPLA2, LYRM7, LYSMD2, MACROH2A1, MAGOHB, MAP2K2, MAP2K3, MAP3K6, MAP4K1,
MAPKAPK3, MAPRE2, MARCHF5, MARS1, MASP1, MAX, MBD3, MCAT, MCRIP2, MCRS1, MCTS1, MCTS2, MDH2, MED17, MEIOB, MEMO1, METTL1, METTL5, MFN2, MFSD1, MGAT2, MGAT4B, MGMT, MGST3, MICOS10,
MLF2, MMRN2, MMS19, MORN2, MPC1L, MPDU1, MPG, MPP1, MREG, MRI1, MRPL10, MRPL12, MRPL15, MRPL16, MRPL17, MRPL19, MRPL20, MRPL21, MRPL22, MRPL3, MRPL34, MRPL36, MRPL38, MRPL41, MRPL44,
MRPL49, MRPL50, MRPL57, MRPL58, MRPL9, MRPS10, MRPS14, MRPS2, MRPS22, MRPS23, MRPS24, MRPS26, MRPS28, MRPS34, MRPS7, MRTO4, MSTO1, MTCH2, MTCL1, MTFMT, MTFP1, MTX2, MUC5AC, MYBBP1A, MYCBP,
NAA10, NAA25, NAA38, NAA60, NABP2, NACA, NADK, NANOS1, NAP1L4, NARS2, NCDN, NCS1, NDUFA1, NDUFA10, NDUFA8, NDUFAB1, NDUFAF2, NDUFAF5, NDUFAF7, NDUFB1, NDUFB7, NDUFC2, NDUFS2, NDUFV2, NECTIN1,
NFE2L2, NHP2, NIFK, NINJ1, NIPSNAP1, NKAIN4, NKX3-1, NLE1, NMD3, NME4, NME6, NOA1, NOC2L, NOC4L, NOL12, NOL9, NOP10, NOP14, NOP16, NOP2, NOP56, NOP9, NPEPL1, NPM1, NPM3,
NPPC, NPRL3, NPY4R, NUBP2, NUDC, NUDCD2, NUDT1, NUDT15, NUDT19, NUDT9, NUP43, OLA1, OPA3, OR51E2, ORC3, ORC5, ORMDL2, OTULIN, OTULINL, P2RY2, P2RY6, PABPC1, PABPC4, PAK4, PAMR1,
PAQR5, PARL, PCBP4, PCK2, PDAP1, PDCD2, PDE7B, PDHB, PDHX, PDLIM1, PDRG1, PEBP1, PELI2, PEMT, PES1, PEX11A, PFDN2, PFDN4, PGAM1, PGAM5, PGLS, PGP, PGS1, PHB1, PHB2,
PHC2, PHF5A, PHGDH, PIERCE1, PIGQ, PIGW, PIN1, PINLYP, PINX1, PIP4P2, PITPNA, PITPNM1, PKM, PLEKHA3, PLIN4, PLK3, PM20D2, PMF1, PMPCA, PMPCB, PNO1, PNPO, PNPT1, POLR1C, POLR1E,
POLR2D, POLR2G, POLR2H, POLR2J, POLR2L, POLR3E, POLR3H, POLRMT, POMGNT1, POMP, POMT1, POP5, POP7, PPAN, PPARD, PPARG, PPCS, PPIA, PPIL1, PPIL3, PPP1R14B, PPP2R2C, PPP2R5D, PPP4C, PPP5C,
PPTC7, PRDX1, PRDX3, PREB, PRELID1, PRELID3B, PRKAA1, PRKAB1, PRMT1, PRMT5, PRMT6, PRPF19, PRPF31, PRPS1, PRPSAP1, PRR7, PRSS22, PSMA1, PSMA2, PSMA5, PSMA7, PSMB2, PSMB3, PSMB5, PSMB7,
PSMB9, PSMC1, PSMC2, PSMC4, PSMD11, PSMD12, PSMD13, PSMD3, PSMD4, PSMD6, PSME3, PSMG2, PSPH, PTCD2, PTGES2, PTGR3, PTPA, PTPN3, PTRH1, PTRH2, PUS1, PUS7L, PYCR2, PYCR3, QARS1,
QTRT1, RAB4B, RAB5IF, RABGGTA, RABGGTB, RAD1, RAE1, RANBP1, RANBP3, RAP2B, RAPGEF1, RARS2, RBM11, RBM17, RBM38, RCAN1, RCC1, RCC1L, REEP6, RET, RETN, RETSAT, REXO4, RFC5, RFK,
RFX5, RGS10, RGS19, RHOD, RHOT1, RMDN3, RND1, RNF10, RNF180, RNF181, RNF187, RNF220, RNF8, RNPS1, ROM1, ROR2, RPAP2, RPF2, RPL27, RPL29, RPL3, RPL36AL, RPL5, RPL6, RPL7A,
RPL7L1, RPL8, RPP14, RPP30, RPP38, RPRM, RPS2, RPS3A, RPS6KA1, RPS9, RRN3, RRP1B, RRP36, RRP7A, RRP9, RRS1, RSL1D1, RSL24D1, RTCA, RUSF1, RUVBL1, RUVBL2, S100A1, S100A3, S100A4,
SAC3D1, SAMHD1, SAP30BP, SARS1, SARS2, SCMH1, SCO2, SCP2, SCRN2, SDC1, SDHAF1, SDHAF3, SDHD, SDK1, SDR39U1, SENP3, SERBP1, SERPINA7, SERTAD1, SESN2, SFT2D1, SGSM1, SH2B3, SHMT1, SHQ1,
SIGMAR1, SIPA1L3, SIVA1, SKIC8, SLC19A1, SLC1A5, SLC25A10, SLC25A11, SLC25A3, SLC25A33, SLC25A39, SLC29A1, SLC29A4, SLC33A1, SLC35A1, SLC35A4, SLC35G1, SLC35H1, SLC37A2, SLC37A4, SLC3A2, SLC43A2, SLC52A2, SLC5A7, SLC68A1,
SLC7A4, SLC9A8, SLIT3, SMIM20, SMOX, SMPDL3B, SMURF1, SMYD5, SNCG, SNPH, SNRNP40, SNRPB, SNRPD1, SNRPD2, SNRPF, SNRPG, SNRPN, SNU13, SNX10, SOD1, SOD2, SP9, SPAG7, SPPL2B, SPRYD4,
SPRYD7, SRM, SRP72, SRXN1, SSBP1, SSBP4, SSU72, ST3GAL3, ST6GALNAC4, STARD7, STK24, STRADA, STRAP, SUCLG1, SUCLG2, SUDS3, SUPV3L1, SYT7, TACR1, TAP1, TARS2, TBCB, TBL3, TCF7, TCP1,
TDO2, TFE3, TGFBRAP1, THG1L, THOC3, THOC5, THOP1, THYN1, TIMCC, TIMM10, TIMM13, TIMM17A, TIMM9, TINF2, TKT, TLCD1, TMBIM4, TMED5, TMEM138, TMEM147, TMEM185A, TMEM186, TMEM192, TMEM230, TMEM266,
TMEM41A, TMEM69, TMEM70, TMEM97, TNFAIP2, TNFRSF13B, TOMM20, TOMM22, TOMM34, TOMM40, TOMM40L, TOMM5, TOMM70, TOP1MT, TOR4A, TPRG1, TRAF3, TRAF4, TRAF7, TRAPPC2L, TRAPPC4, TREX1, TRIAP1, TRIM11, TRIM27,
TRMT2A, TRMT6, TRPC5OS, TRUB2, TSEN15, TSPAN4, TSR3, TST, TTC4, TTC7A, TTLL12, TTYH2, TUBA1B, TUBA1C, TUBB4B, TUBG1, TUFM, TUT1, TWIST2, TXN, TXN2, TXNDC17, TXNL1, TXNRD2, U2AF1L4,
U2AF2, UBA2, UBAC1, UBE2I, UBE2K, UBE2M, UBE2O, UBE2Q1, UBE2S, UBL3, UBLCP1, UBOX5, UBQLN4, UBTD1, UCHL1, UCK2, UCKL1, UFSP1, UMPS, UQCC1, UQCRC1, UQCRC2, UQCRQ, USP39, UTP18,
VARS1, VDAC2, VIM, VPS41, VSTM2A, VTI1B, WARS1, WBP11, WDR18, WDR36, WDR41, WDR46, WDR5, WDR73, WDR74, WDR77, WDR91, WHR1, WRAP73, XKR6, XKR8, XPNPEP1, YAE1, YARS1, YARS2,
YBX1, YBX3, YDJC, YEATS4, YRDC, YWHAE, ZCCHC2, ZDHHC12, ZDHHC4, ZFP36L2, ZMYND19, ZNF362, ZNF593, ZNF706, ZNHIT2, ZPR1, ZRSR2, ZSCAN10, ZWINT

Gene list: GSE165647_2_v_1_cry2_mouse
sample cry2 high density âx80x93 biological replicate mefs /variation stable overexpression c myc wt 500 cells/well mouse embryonic fibroblasts vs sample cry2 d325h low density âx80x93 biological replicate mefs /variation stable overexpression c myc 150 cells/well mouse embryonic fibroblasts (RummaGEO, )
Study: GSE165647
Link: https://rummageo.com/term-search?q=GSE165647
